CPC020 A375 6H-BRD-K77877933-10.0
Homo sapiens, Enrichr library LINCS L1000 Chem Pert

Set type: genes differentially expressed after treatment with a drug or compound
Resource: https://clue.io/

Up-regulated or higher (94):
IGHM DICER1 RFPL2 REG1CP PTK2B NREP SIKE1 BSPRY CD44 ADRA2A CCND1 RHOV APOE HEG1 UTP14A MELK HEMK1 ZNF586 FOXC2 CORIN RFX1 RPL18 C11orf71 AP2S1 AQP1
ARHGAP35 PLXNA1 PLSCR2 KIF18B NTRK2 ZC3H7B DGCR11 HSD17B11 ESR1 EGFR SLC29A1 EPB41L1 TCP10L3 SMNDC1 ARHGAP33 ACRV1 GLP2R AK2 SQOR FBXL12 SIRT3 CLDN7 AMDHD2 CACNG4 JPT2
C5 COPZ2 TCERG1 SLC22A1 BCLAF1 ATXN2L ATXN7L1 PHKB CD6 HNF4G RGS5 EPHA3 C3AR1 MNAT1 FAIM CNTN1 PRCP HSPH1 ADH5 CARMIL1 UBQLN2 COCH ASRGL1 SMC1A NOS3
UBE2C ARRB2 BCR TMCO1 CCDC59 CROCC LAP3 HSP90B1 EMC7 PHGDH CCL25 CACNG5 HOMER2 LY75 MPC2 C3 EN1 DNAAF2 KLHL21

Down-regulated or lower (9):
ATP6V0D1, CRLF1, IL16, KAZALD1, KLHL20, LINC01565, PHC1, PLEKHH3, PTPRB
